Organism: Homo sapiens
Source: Enrichr library Disease Perturbations from GEO
Set type: genes differentially expressed in disease samples or models against controls
Resource: http://www.ncbi.nlm.nih.gov/geo/

Up-regulated or higher (337):
NDUFS6, HYOU1, IFITM3, TUBB3, HMGN1, C3, ATF4, REG3A, PARK7, CA4, NOS2, MIF, UBD, TUBB, IGLJ3, COL1A2, CCL20, ADAR, MMP3, PSMA6, C1QA, NAT1, GLRX, CD81, TXNDC5,
IGLV2-23, TIMP1, UBE2L6, SYNGR2, SDCBP, CARD16, COL6A3, CD74, RPL36AL, CYP51A1, CKS2, GBP1, IGLV1-36, ARPC3, BTN3A2, IGLV2-11, RPN2, NEAT1, CSK, ASS1, DUOX2, HERPUD1, HLA-DRA, IGHG2, CRELD2,
LDHA, SPARCL1, BIRC3, CHI3L1, LOC100510678, TALDO1, DHRS9, IER3, ENO1, PPA1, PRSS2, IGKV1-5, HLA-F, MSN, GPRC5A, SEC31A, MANF, ARPC1B, REG1B, IGHD, C1QB, PSMB3, S100A9, GPX2, PSME2,
HLA-DPA1, GBP2, IGFBP7, XIST, IFI27, SPINK1, CXCL3, ARHGDIB, GFUS, FDFT1, PSMB8, H2AC19, TMBIM1, IRF9, PDZK1IP1, SPARC, SNRPG, DTX3L, GPX1, XDH, H2AZ1, CAP1, MISP, IGHV1-69, ISG20,
HLA-G, IGKV4-1, PTGDS, ADM, VOPP1, CASP1, HK2, MZB1, SEC61B, RABAC1, PIM3, TMSB4X, IL32, MT2A, CTSC, HLA-C, ADRA2A, TNFSF10, SERPINA1, PPP1R18, SPINK5, GSTO1, IGLV1-40, DBI, LUM,
EIF4A1, REG1A, PSME1, OLFM4, CCL19, CYBA, SUMO2, HBB, DNAJC1, ZC3H12A, PSMA4, PGAM1, KPNA2, ANXA5, GCNT3, IL1B, REG4, FAU, P4HB, COL4A1, ITLN1, CPA3, PDIA3, PPIB, C4A,
HMGCR, HLA-E, SI, UCP2, CEACAM6, LMNB1, TRAM1, IFI30, IGHM, RRM2, IGK, ALDOB, S100A11, ANP32B, PCBP1, HBA1, HLA-DMB, IGHG3, PRDX4, PRSS1, CTSH, WARS1, DMBT1, CEBPD, LCN2,
PSMB9, XBP1, HSPA5, SERPING1, IGHV3-48, DHCR24, PDIA6, TAPBP, CXCL5, HLA-DMA, DNAJB11, HDAC1, ATP6V0B, FHL2, IGLL3P, MRFAP1, PIGR, SPINK4, NFKBIA, SLC9A3-OT1, TAGLN, ERP29, FUT2, OAS1, MUC1,
GSKIP, PSMB10, CCL11, UBA1, ADA2, C1S, IDI1, TAP1, RAB13, IFITM2, ODC1, IGFBP2, SOD1, ANXA4, RAC2, ISG15, CTSK, LOC100287927, PNRC1, SSR4, CLCA4, CLIC1, LDHB, STAT3, NAMPT,
IGHV3-23, HIF1A, CD55, HSP90B1, IDO1, RAN, PI3, CEACAM1, LOC100133862, MMP1, HLA-DRB1, NCOA7, DEFA6, CASP5, CXCL13, IFITM1, CLCA1, PLAC8, TSPO, MMP9, ERH, LYZ, BASP1, RPS14P3, NLRC5,
IFI16, MMP12, PLA2G2A, TNFSF12-TNFSF13, IER2, HK1, PRDX1, LAP3, TRIM22, PLAAT4, COL1A1, SLC40A1, LOC728825, COL3A1, EEF1D, HLA-DRB5, IGKV1OR2-108, COPE, ANKRD22, MYD88, KARS1, LOC652493, SEC11C, STOM, MSMO1,
CEBPB, IRF1, GSTP1, CXCL10, CXCL8, C1R, ADTRP, FDCSP, STAT1, CD52, HLA-J, SRGN, CXCL1, NFKBIZ, DEFA5, COTL1, PSMB1, TBCA, CXCL9, NT5C3A, CDC25B, PTGES3, ACTN4, DNAJA1, RETNLB,
CASP7, HCAR3, TGFBI, PSMA1, S100P, MTCH1, RCN1, SNRPD3, ITGAV, HLA-B, SEC61G, RAB8A, MUC13, DDIT4, PPP1R14D, FKBP11, BACE2, GOT2, HCLS1, IGHV4-31, GMDS, LYN, HMGN2, DUOXA2, GREM1,
C1QC, PKM, IGHV4-59, TMSB10, RPN1, PSMB4, GBP3, TMEM258, IGKC, NMI, S100A8, CD53

Down-regulated or lower (263):
ABCG2, ABHD14B, ACTG1, ADAMDEC1, ADD3, ADH1C, ADIRF, AGR3, AHCYL2, AK3, AKR1B10, AOC1, AQP8, ATP1B1, ATP1B3, ATP5F1B, ATP5F1C, ATP5MK, B2M, BSG, BTF3, BZW2, C12orf75, C19orf33, C9orf152,
CA1, CA12, CA2, CAMK2N1, CAPN2, CCNG1, CD164, CD24, CD9, CDH1, CDH17, CEACAM7, CES2, CFL1, CHGA, CHP2, CKB, CLCN3, CLDN3, CLDN8, CMBL, COX4I1, COX5A, COX6A1, COX6C,
COXFA4L3, CRIP1, CS, CTSA, CYAT1, CYCS, CYP2S1, DCAF6, DCTPP1, DHRS11, ECH1, EDIL3, EEF1A1, EEF1A1P9, EEF1G, EEF2, EIF3CL, EIF3L, EMP1, EPCAM, EPHX1, ETHE1, F2RL1, FABP1, FABP5,
FAM162A, FAM3D, FCGBP, FCGRT, FTH1, FTH1P5, FTL, FXYD3, GABARAPL2, GALNT12, GAPDH, GNG5, GPA33, GPR160, GUCA2A, GUCA2B, H3P6, HADHB, HEPACAM2, HIGD1A, HMGCS2, HNRNPA1P10, HSD11B2, HSD17B11, HSD17B2,
HSPA1A, HSPA1B, ID2, IGFBP3, IL1R2, ISX, JCHAIN, KLF10, KLF4, KLF5, KRT18, KRT20, LGALS3, LGALS4, LOC100505937, MALAT1, MALL, MARCKS, MARCKSL1, MGAT4B, MS4A12, MT-CO1, MT-CO2, MT-CO3, MT-ND2,
MT-ND3, MT-ND4, MUC3B, MXI1, NACA, NACA4P, NBPF9, NCOA4, NDUFB9, NET1, NEURL1B, NIPSNAP2, NME7, NPTN, NRARP, NXPE4, OAF, PABPC1, PABPC3, PADI2, PAPSS2, PAQR8, PCK1, PGM1, PGRMC1,
PIGZ, PLOD2, PPP1R1B, PRAC1, PRDX6, PROM1, PRR13, PRR15, PTPRO, PXMP2, RACK1, RNASE1, RNF128, RPL10A, RPL11, RPL12, RPL13, RPL13A, RPL13AP6, RPL15, RPL17, RPL19, RPL21, RPL22, RPL23A,
RPL24, RPL27, RPL29, RPL3, RPL30, RPL31, RPL32, RPL34, RPL36, RPL36A, RPL37A, RPL39, RPL4, RPL41, RPL5, RPL6, RPL8, RPL9, RPLP0, RPLP0P6, RPS11, RPS12, RPS13, RPS14, RPS15,
RPS17, RPS18, RPS19, RPS2, RPS20, RPS23, RPS24, RPS25, RPS27, RPS27A, RPS29, RPS3, RPS3A, RPS4Y1, RPS5, RPS6, RPS7, RPS8, RPSA, S100A10, S100A14, SATB2, SELENBP1, SELENOP, SELENOW,
SLC16A9, SLC25A3, SLC25A5, SLC25A6, SLC26A2, SLC26A3, SMIM19, SMPDL3A, SRI, ST6GALNAC1, STAP2, STARD10, SYTL2, TAX1BP3, TDP2, TMEM14C, TMEM98, TOB1, TPT1, TRABD2A, TRAK2, TRPM6, TSPAN1, TSPAN3, TSPAN8,
TST, TSTD1, TXN, TXNIP, UGDH, UGP2, UGT1A10, UGT1A4, UGT2A3, VIPR1, VSIG2, ZG16, ZNF91

Gene list: inflammatory bowel disease DOID-0050589 human GSE4183 sample 551
Study: GSE4183
